# Genes Up-Regulated In Mouse Microglia During Acute Immune Activation PMID26001565

Organism: Homo sapiens
Source: Enrichr library HDSigDB Human 2021
Set type: gene signatures collected for Huntington's disease research
Resource: https://www.hdinhd.org/

Genes (932):
AAK1, AARS1, ABCE1, ABCF1, ACOT9, ACTR1B, ACTR3, ADAM12, ADAM9, ADAMTS4, ADAMTSL4, ADORA3, AEBP2, AFAP1L1, AFF1, AFTPH, AGPAT4, AKAP12, ALAS1, ANP32B, ANXA7, AOPEP, AP1B1, AP1G1, APAF1,
APOA2, APOBEC3B, APOBEC3D, APOBEC3F, APOBEC3G, APOBEC3H, AQP7, AQP7B, AQP7P3, ARF6, ARHGAP22, ARHGAP30, ARID5A, ARIH1, ARIH2, ARL5B, ARMCX3, ARNT, ARPC1B, ASNS, ATAD3A, ATAD3B, ATAD3C, ATF4, ATF5,
ATG16L1, ATG4D, ATP1A1, ATP6V0A1, ATP8A1, AZIN1, B3GNT3, B4GALT1, B4GALT3, B4GALT5, BACH1, BAG5, BATF, BBX, BCL10, BCL2, BCL2A1, BCL2L1, BCL3, BCL6, BCL7B, BCOR, BECN1, BIRC3, BMF,
BMP2K, BMS1, BNIP2, BRPF1, BTG1, BTG2, BYSL, BZW1, C4A, C4B, C4B_2, C5AR1, CA13, CALU, CAPG, CASP4, CASP5, CBFB, CCDC134, CCDC59, CCDC86, CCL15, CCL18, CCL2, CCL23,
CCL3, CCL3L1, CCL3L3, CCL4, CCL4L1, CCL4L2, CCL5, CCL7, CCND2, CCND3, CCNL1, CCNL2, CCR5, CCT3, CCT4, CCT5, CCT6A, CCT8, CD14, CD164, CD244, CD274, CD300LD, CD300LF, CD40,
CD52, CD63, CD69, CD74, CD83, CD86, CDC42EP2, CDC42EP3, CDC42SE1, CDK6, CDKN1A, CDKN2D, CDV3, CEACAM18, CEACAM20, CEBPB, CEMIP2, CEPT1, CERT1, CFL1, CH25H, CHAC1, CHD1, CHD4, CHST7,
CHSY1, CISH, CLDN12, CLEC2D, CLIC4, CNOT7, COMP, COPZ2, COQ10B, CORO1C, CPEB2, CPEB4, CREB3L2, CREM, CRK, CRYBA1, CSF1, CSF2RB, CSNK1D, CSNK1G3, CST7, CTNNBIP1, CTPS1, CTSL, CTSV,
CXCL1, CXCL10, CXCL16, CXCL2, CXCL3, CXCL9, CYBB, CYBRD1, DAB2, DAXX, DCTN4, DCUN1D4, DDHD1, DDIT4, DDX19A, DDX19B, DDX21, DDX39A, DDX41, DDX42, DDX50, DDX51, DDX54, DEDD, DENR,
DGKA, DHRSX, DHX15, DHX33, DIABLO, DIAPH1, DIS3, DNAJA2, DNAJC11, DNTTIP2, DONSON, DPF2, DPH2, DPH3, DPH3P1, DST, DUSP1, DUSP12, DUSP16, DUSP8, E2F3, EBNA1BP2, EED, EEF1B2, EEF1E1,
EEF1G, EFEMP2, EGR1, EGR2, EHBP1L1, EID1, EID3, EIF1AX, EIF1AY, EIF2AK2, EIF2B4, EIF3D, EIF3G, EIF4A1, EIF4A3, EIF4E, EIF4EBP1, EIF5, EIF5A, EIF5AL1, EIF6, ELL2, ELOC, ELOVL5, ENSA,
EPHA1, EPOP, EPRS1, ERGIC1, ERGIC2, ERRFI1, ETF1, ETS2, EXOSC3, F3, FAM91A1, FANCI, FARSA, FARSB, FAS, FASTKD4, FBXL14, FBXO28, FBXO30, FBXO34, FBXO45, FCER1G, FCGR2A, FCGR2B, FCGR2C,
FCGR3A, FCGR3B, FKBP5, FLOT1, FLOT2, FNBP1L, FTH1, FTSJ3, FUBP1, FYB1, FZD7, G3BP1, GADD45A, GADD45B, GADD45G, GALNT6, GALNT7, GATM, GBP1, GBP2, GBP3, GBP4, GBP5, GBP7, GCA,
GCH1, GCNT2, GEM, GGNBP2, GNA13, GNAI3, GNB1, GNL2, GNL3, GOLPH3, GPATCH4, GPBP1, GPR146, GPR18, GPR35, GPR65, GPR84, GRIPAP1, GTF2A2, GTF2F1, GTF2H1, GTPBP4, HBEGF, HCK, HDAC4,
HDC, HEATR1, HECTD2, HERPUD1, HIP1, HIPK3, HMGB3, HOMER1, HS3ST3A1, HS3ST3B1, HSBP1, HSD17B7, HSP90AA1, HSP90AA4P, HSP90AB1, HSP90AB3P, HSPA2, HSPA4, HSPA5, HSPA8, HSPA9, HSPD1, ICAM1, ID2, IDH3B,
IER3, IER5, IFI30, IFIH1, IFIT2, IFITM1, IFITM2, IFITM3, IFRD1, IGF2BP3, IGF2R, IL15RA, IL17RA, IL1A, IL1B, IL1RN, IL4I1, IL4R, IL6, ILDR1, IMP4, IMPDH2, ING2, ING5, INSIG1,
IPO7, IPPK, IRF1, IRF2, IRF9, IRGM, IRS2, ISG20L2, ITGA5, IWS1, JAK1, JAK3, JAM3, JMJD6, KARS1, KATNA1, KBTBD8, KCNAB1, KCNAB3, KCTD10, KCTD4, KHDC4, KIAA2013, KIF2C, KIF5A,
KIN, KLF10, KLF4, KLF7, KLF9, KLHDC4, KLHL2, KPNA4, KTI12, LBH, LCP1, LCP2, LDHA, LFNG, LGALS8, LIN7C, LITAF, LMNB1, LMNB2, LONRF1, LRG1, LRP12, LRRC4, LRRC8A, LSM2,
LSM4, LTV1, LYPLA1, LYSMD3, MACIR, MAFF, MAFK, MAGI1, MAGOH, MALT1, MAN1A1, MAP2K3, MAP3K6, MAP3K8, MAPK11, MAPK6, MAPRE1, MARCKSL1, MAT2A, MATR3, MBD2, MCL1, MCM4, MED12, MED7,
MEX3C, MIDN, MIF4GD, MLXIP, MMP13, MMP14, MNDA, MOCS1, MORF4L2, MPHOSPH10, MRM3, MRPL17, MRPL50, MRPL52, MRPS18B, MRPS7, MRTO4, MS4A6A, MS4A6E, MSN, MT1X, MT2A, MTMR12, MVP, MYBBP1A,
MYD88, MYH9, MYO1C, MYOM1, NAB1, NADK, NAP1L1, NCF1, NCF1B, NCF1C, NCF2, NCF4, NCOA5, NDEL1, NFE2L1, NFE2L2, NFKB1, NFKB2, NFKBIA, NFKBIB, NFKBIE, NFYA, NFYB, NIP7, NIT2,
NLRP3, NLRX1, NMD3, NME1, NME1-NME2, NME2, NME2P1, NOAZFP, NOC4L, NOCT, NOL10, NOL12, NOL6, NOPCHAP1, NOTCH1, NOTCH4, NPL, NPM3, NRAS, NRP2, NRXN3, NSMCE1, NSUN4, NUAK2, NUCLEOLIN,
NUP153, NUP160, NUP62, NUP98, NUPR1, OASL2P, OGFR, ORMDL2, OSBPL9, OSM, P2RY6, PA2G4, PABPC1, PABPC3, PACSIN2, PAF1, PAK1IP1, PARL, PARP14, PCDHB15, PDCD10, PDE4A, PDE4B, PDGFA, PDYN,
PEG10, PER1, PFKFB3, PGM2, PGS1, PHF13, PHF23, PHF6, PICALM, PIGA, PIK3AP1, PIK3R1, PIK3R5, PIM3, PITPNB, PIWIL2, PLA2G4A, PLAGL2, PLAUR, PLEK, PLEKHG2, PLEKHM1, PLK3, PLSCR1, PMVK,
PNKP, PNO1, POGK, POLR1E, POM121, POM121B, POM121C, PPARD, PPM1F, PPM1G, PPME1, PPP1R11, PPP1R15B, PPP1R3B, PPP4C, PPP4R1, PRDM1, PRDM4, PRDX6, PRELID3B, PRPF3, PRPF38A, PRPS1, PRR14, PSAT1,
PSMC5, PSME3, PSPC1, PTBP1, PTEN, PTGES3, PTGS2, PTPN1, PTPN11, PTPN12, PTPN2, PTPRJ, PUM3, PVR, PYHIN1, QTRT1, RAB18, RAB27A, RAB3IL1, RABGEF1, RABGGTB, RACK1, RAD52, RALGPS1, RANBP1,
RANBP2, RAP1B, RAP1BL, RAP2C, RASSF1, RBBP6, RBBP7, RBM12, RBM18, RBM26, RBMS1, RBPJ, RCAN1, REL, RELA, RER1, RFK, RFX1, RIC1, RIOK3, RIPK1, RMP64, RNF10, RNF20, RNF24,
RNF4, RNF40, RNPC3, RNPS1, RPAIN, RPL17, RPL22L1, RPL3, RPL30, RPL39, RPL4, RPL9, RPS15A, RPS6, RPS8, RRAGA, RRBP1, RRN3, RRN3P2, RRP15, RRP9, RRS1, RSAD2, RSL1D1, RSPRY1,
RUBCNL, RUNX1, RWDD4, SAA1, SAA2, SAA3P, SAMD4B, SAMSN1, SAP30, SAR1A, SAV1, SBNO2, SCAMP1, SCAMP4, SDAD1, SDC4, SEC16A, SEC24D, SEC63, SEH1L, SEMA6B, SERBP1, SERTAD1, SERTAD2, SET,
SETSIP, SF3A1, SF3B3, SH3BP2, SH3PXD2B, SIAH1, SKIL, SLA, SLAMF1, SLAMF8, SLC11A2, SLC12A7, SLC12A9, SLC15A2, SLC15A3, SLC1A3, SLC24A1, SLC25A25, SLC25A3, SLC2A1, SLC2A14, SLC2A3, SLC30A4, SLC30A7, SLC31A1,
SLC35B3, SLC35E1, SLC35F5, SLC38A2, SLC39A6, SLC3A2, SLC49A4, SLC60A1, SLC7A1, SLC7A15P, SLC7A6, SLC7A6OS, SLCO4A1, SLFN12, SLFN12L, SMAD1, SMC1A, SMG7, SMNDC1, SNAP23, SNAP29, SNAPC1, SNRPD1, SNTG2, SNX1,
SNX10, SNX12, SOCS3, SOCS4, SOD2, SOHLH1, SORT1, SP3, SPACDR, SPAG9, SPATA2, SPHK1, SPINT1, SPP1, SPTLC2, SQOR, SREBF1, SRF, SRGN, SRP19, SRPRA, SSR2, ST3GAL1, ST3GAL4, STAT1,
STAT2, STAT3, STAT5A, STK17B, STK38L, STK40, STRAP, SULT1A1, SULT1A2, SULT1A3, SULT1A4, SURF6, SUSD6, SYNCRIP, TAF10, TAF15, TANK, TARS1, TASOR2, TBC1D1, TBC1D14, TBC1D22A, TBC1D8, TBC1D9B, TBL2,
TCERG1, TCF4, TCF7L2, TCL1B, TCOF1, TCP1, TFRC, TGM1, TGM2, THA1P, THUMPD1, TIMM10, TIMM17A, TIMM23, TIMM23B, TIMM8A, TINF2, TIPARP, TIRAP, TLR2, TLR6, TLR7, TMBIM1, TMEM154, TMEM185B,
TMEM63A, TMEM88, TMOD3, TMPO, TNF, TNFAIP2, TNFAIP8, TNFRSF1A, TNIP1, TNIP2, TOLLIP, TOMM7, TOP1, TP53BP2, TP53INP2, TP53RK, TPD52, TPM4, TPP2, TPR, TRAF5, TRAF6, TRAK1, TRAM2, TRAPPC1,
TRAPPC4, TRAT1, TRIM72, TRIP6, TSC22D2, TSC22D3, TSPAN13, TSSC4, TTC19, TUBA1A, TUBA1B, TUBA3C, TUBA3D, TUBB, TUBB6, TUBE1, TUT1, TUT7, TXNRD1, UBE2D3, UBE2F, UBE2Z, UBP1, UBR5, UBTD1,
UCK1, UGCG, UPF1, USP14, USP15, USP16, USP2, USP21, USP9X, USP9Y, USPL1, UTP15, UTP4, UXS1, VAMP3, VAPA, VAV1, VCAM1, VEZF1, VKORC1L1, VPS26A, VRK3, VTI1B, WDR1, WDR26,
WDR4, WDR46, WDR5, WDR74, WDR75, WDR77, WHR1, WNK1, XBP1, YARS2, YME1L1, YWHAE, YWHAG, YY1, ZBP1, ZBTB33, ZBTB35, ZC3H12A, ZC3H15, ZEB1, ZFP36, ZFP36L1, ZNF263, ZNF281, ZNF593,
ZNF597, ZNF655, ZNRF1, ZPR1, ZRSR2, ZRSR2P1, ZYX

Study: PMID:26001565
